# CRCGN010_HEPG2_24H:A12

Organism: Homo sapiens
Source: Harmonizome dataset Carcinogenome Chemical Perturbation Carcinogenicity Signatures
Set type: small molecule perturbation
Association: gene-small molecule perturbation associations by differential expression of gene following small molecule perturbation
Measurement: gene expression by L1000 assay

oxyquinoline 1.26 um perturbation at 24 h in HEPG2 (Carcinogenome)

Increased expression (36):
- ST3GAL5 (ST3 beta-galactoside alpha-2,3-sialyltransferase 5)
- MOK (MOK protein kinase)
- ADGRE5 (adhesion G protein-coupled receptor E5)
- EPHB2 (EPH receptor B2)
- CHMP6 (charged multivesicular body protein 6)
- PRR15L (proline rich 15 like)
- SLC75A1 (solute carrier family 75 member 1)
- BPHL (biphenyl hydrolase like)
- HSPA8 (heat shock protein family A (Hsp70) member 8)
- GATA3 (GATA binding protein 3)
- LYN (LYN proto-oncogene, Src family tyrosine kinase)
- KCNK1 (potassium two pore domain channel subfamily K member 1)
- LPAR2 (lysophosphatidic acid receptor 2)
- PMM2 (phosphomannomutase 2)
- GNAI1 (G protein subunit alpha i1)
- BAD (BCL2 associated agonist of cell death)
- ZBTB35 (zinc finger and BTB domain containing 35)
- CCNE2 (cyclin E2)
- NPDC1 (neural proliferation, differentiation and control 1)
- TEX10 (testis expressed 10)
- CA5A (carbonic anhydrase 5A)
- CSK (C-terminal Src kinase)
- COL9A2 (collagen type IX alpha 2 chain)
- AHSG (alpha 2-HS glycoprotein)
- TYRP1 (tyrosinase related protein 1)
- PRR5L (proline rich 5 like)
- CEBPA (CCAAT enhancer binding protein alpha)
- DNMT3A (DNA methyltransferase 3 alpha)
- PLEKHA6 (pleckstrin homology domain containing A6)
- DYRK3 (dual specificity tyrosine phosphorylation regulated kinase 3)
- ABCC5 (ATP binding cassette subfamily C member 5)
- NUCB2 (nucleobindin 2)
- GPC3 (glypican 3)
- ADI1 (acireductone dioxygenase 1)
- TCFL5 (transcription factor like 5)
- NANOS2 (nanos C2HC-type zinc finger 2)

Decreased expression (35):
- ZNF586 (zinc finger protein 586)
- TLR4 (toll like receptor 4)
- HERPUD1 (homocysteine inducible ER protein with ubiquitin like domain 1)
- SLC35F2 (solute carrier family 35 member F2)
- LDHD (lactate dehydrogenase D)
- TM9SF3 (transmembrane 9 superfamily member 3)
- CNDP2 (carnosine dipeptidase 2)
- VAT1 (vesicle amine transport 1)
- COPS7A (COP9 signalosome subunit 7A)
- PCNA (proliferating cell nuclear antigen)
- RFC2 (replication factor C subunit 2)
- STMN1 (stathmin 1)
- TOMM34 (translocase of outer mitochondrial membrane 34)
- FIS1 (fission, mitochondrial 1)
- RALA (RAS like proto-oncogene A)
- FOS (Fos proto-oncogene, AP-1 transcription factor subunit)
- PRPF4 (pre-mRNA splicing tri-snRNP complex factor PRPF4)
- MAP4K4 (mitogen-activated protein kinase kinase kinase kinase 4)
- CYP2C18 (cytochrome P450 family 2 subfamily C member 18)
- PERP (p53 apoptosis effector related to PMP22)
- TRAPPC2 (trafficking protein particle complex subunit 2)
- MYL9 (myosin light chain 9)
- CDC25B (cell division cycle 25B)
- CRYBG1 (crystallin beta-gamma domain containing 1)
- TLR3 (toll like receptor 3)
- DGKA (diacylglycerol kinase alpha)
- COPS6 (COP9 signalosome subunit 6)
- EXOSC5 (exosome component 5)
- CSTA (cystatin A)
- DAND5 (DAN domain BMP antagonist family member 5)
- KIAA0319L (KIAA0319 like)
- OXA1L (OXA1L mitochondrial inner membrane insertase)
- UPK1A (uroplakin 1A)
- EDNRA (endothelin receptor type A)
- HEBP2 (heme binding protein 2)
